CPC004 HA1E 6H-epirubicin hydrochloride-10.0
Homo sapiens, Enrichr library LINCS L1000 Chem Pert

Set type: genes differentially expressed after treatment with a drug or compound
Resource: https://clue.io/

Up-regulated or higher (149):
ACTG1, ADAM17, ADCY9, ADGRG1, ADRA1A, AFF1, AGER, AGL, AHCYL2, AK2, AKAP13, ALMS1, ANXA2P2, AOX1, API5, APOA1, APOBEC3A, ASB4, ASCL1, ATP6V0E1, ATP6V1F, BCKDHB, BCL6, BIK, C6orf120,
CALU, CASP1, CBLL1, CD55, CD68, CDKN2A, CNPY3, COCH, COPZ1, COX7A2, CRYGB, CTNNAL1, CTRB2, CYP1A2, CYP39A1, DCAF11, DPF2, EBLN2, EID1, EIF3J, EPS8, HSPG2, HTR3A, HUNK, HUS1,
IFI44L, IFT81, IGFALS, IGKC, IL12A, IL16, IL1R1, INO80B, ITGA1, ITGA10, ITGA2B, ITGA8, ITGB3, ITGB4, ITPK1, JAK3, KARS1, KAT8, KAZN, KCNA3, KCNF1, KCNJ12, KCNQ2, KCNS1, KHSRP,
KRT4, LAMB4, LDLRAP1, LEPR, LILRA6, LIMCH1, LOC100170939, LONP2, LPCAT4, MACF1, MAPRE3, MPP3, MRM1, MRPL24, MSX1, MTMR7, NFATC3, NOX4, NPAS1, NPAS2, NPBWR2, NPM1, NR2F6, NR3C1, NR3C2,
NR4A3, NRP1, NRSN2, NUBP2, OAT, OPRM1, OPRPN, OSBPL7, P2RY2, PATJ, PHC1, PMP22, PMPCA, PNLIPRP2, PPFIBP2, PPIA, PPP2R5D, PREPL, PRKCI, PRPF18, PTMA, PTPRC, RARB, RFC5, RREB1,
SEPTIN6, SIGLEC8, SLC26A1, SPICE1, ST3GAL6, SULT1E1, SYNRG, TBC1D1, TFCP2, TG, TGFBR2, TGM2, TIMP3, TM4SF1, TMEM94, TMT1A, ULK2, WASHC3, WFDC8, WNT7A, XIST, XK, ZKSCAN4, ZRSR2

Down-regulated or lower (164):
FOXC2, YJU2, CYP3A43, SLC25A14, MAP2K5, DHRS2, EIF4E2, MAPKAPK2, ANGPTL2, AP3D1, ANKRD55, AQP4, EDNRB, GTF2E2, TMCO1, C11orf71, RPN1, CALU, FKBP4, HLTF, ARRB2, NUS1P3, SH3BP5, ATP6V1D, GRIN2C,
HDGFL3, FTCD, CHI3L1, ANKRD10, DDX4, CD28, CYP20A1, AMDHD2, SMNDC1, STAT3, MNAT1, CAPRIN1, ELF5, ADH5, EVA1B, ACTB, ABCD2, CACNB1, BLK, DAXX, DDX3X, ANPEP, KHDC4, NOSIP, HROB,
DNAJA3, CRLF2, FBXL12, DAG1, BABAM2, FGFR1, KIF5C, CASP3, AASS, DNAL4, CACNG5, CALM1, ABCA5, HOMER2, FAM149B1, CHIC2, CA12, RECK, PHGDH, ACTL8, ICAM1, CEP83, FAIM, EPB41L2, DEPDC5,
FXYD5, ASMTL-AS1, DKK3, HTR3B, DYNC2LI1, CIAO3, PTK2B, ARHGAP28, BRD4, EIF3M, GTF3C5, NALF2, TCERG1, HEBP1, CHD3, ARMC9, CFLAR, GNPDA1, CCR9, NOP16, TFDP1, CEACAM5, EML3, EEF1D, ARHGAP25,
SORBS3, DHRS11, ESPL1, BAX, ARL4D, STAT5B, CYLD, COL9A2, CCHCR1, EHMT1, DNAI2, NNT, BTG3, JPT2, GHITM, CACNG4, CHRNA9, ANXA5, BCR, CARMIL1, HEG1, BORA, EGFR, CLDN7, ADCY10,
ANKRD36BP2, ABCB6, KLHL21, SPAG7, FDFT1, SDHB, REX1BD, KAT6A, EED, SGCB, CTRL, JADE2, CSNK1G1, TP53BP1, PRCP, CEP135, ATP11A, ADM, LYRM1, TMEM97, PVRIG, ARID5B, CCL5, RAB3GAP1, PPARG,
KIF14, ALX3, DHRS9, CHD7, COPS7A, SKIC2, JMJD6, ZNF586, CCDC59, CEP85, GDI2, OXA1L, ELAC1, ARIH2
